Gene set: CPC006 EFO27 6H-perhexiline maleate-10.0
Species: Homo sapiens
Database: Enrichr library LINCS L1000 Chem Pert
Set type: genes differentially expressed after treatment with a drug or compound
Resource: https://clue.io/

Up-regulated or higher (118):
HLTF, NPR2, AKAP13, RAD50, HSD17B11, DDX19A, CSNK2A1, ALDH1L1, CCND2, CASP6, ZWINT, NOTCH1, DLEC1, DICER1, CNNM3, ARTN, TNK2, CCHCR1, PKP3, ZWILCH, ATF7IP2, REEP4, ITGA2, CA14, EDA,
CRBN, CAP2, OAT, ABCA5, ACOX1, ZNHIT2, LOX, ATP1A1, ASB4, CNOT6, OGFRL1, P4HA2, KAT6A, GUCY1B1, POLD4, RBMS1, CLCNKB, APOOL, PPP2R5D, HLF, CCDC92, HEBP1, CRIPT, MACF1, CACNA1I,
CLDN7, LOC100499177, CD28, DYRK2, NTRK2, TAF1A, KDM4A, STK10, ANP32A, AOX1, CCND1, CTTN, EMC7, GLUL, IGSF9B, LSM14B, AKR1C1, ASRGL1, CREB1, BCR, ATP2C1, ATP6V0E1, APOE, ADGRE5, RREB1,
PHKB, AVIL, INSL4, APEH, CAMK1G, ATXN2L, FPGS, GULP1, SPACA9, IFNA2, SYK, RPA1, SLC26A1, EAF2, LEPR, CBLL1, LDLRAD4, TMX1, ARID4B, SMC1A, VAV3, GTF2E2, ATXN7L1, ZNF783, ADH5,
AQP1, CEP72, IL13RA1, BCLAF1, RAB11FIP2, MAIP1, CTRB2, NPEPL1, PTPRF, GGTLC1, HKDC1, PKLR, MNAT1, CDHR1, CCL25, PTK2B, CCDC91, HNF4G

Down-regulated or lower (46):
ELAVL4, CLEC16A, FGA, CCL18, BHMT2, ABCF2, C14orf93, CUL4B, CUL3, CLEC1B, BAMBI, FOXM1, ACSL5, FRMPD4, DUSP26, CADM4, IGHM, AHCYL2, NUCB1, IGF2R, RAB31, EVA1B, FLAD1, CHL1, STX4,
PWP1, ANO10, CANX, COPB2, FBXO5, BLVRA, SYNRG, ALDOA, NALF2, PVRIG, TMEM97, TIMELESS, CFAP68, KCNK5, LINC00574, PPP1CA, CHMP3, BIRC3, BABAM2, DAXX, NOX1
